Gene set: CDC42SE1
Species: Homo sapiens
Database: Harmonizome dataset LINCS L1000 CMAP CRISPR Knockout Consensus Signatures
Description: CDC42 small effector 1.  (NCBI Entrez Gene Database, 56882)
Link: https://ncbi.nlm.nih.gov/gene/56882
Set type: gene perturbation
Association: gene-gene associations by differential expression of gene A following perturbation of gene B
Measurement: gene expression by L1000 assay

Increased expression (249):
MAP7, MICAL2, CD9, ADO, LTF, LIMA1, GALNT3, PITX3, HOPX, SOX9, EHF, LYN, CXCL2, SPRY2, TARP, ZNF91, BHLHE41, GFAP, CLIC3, SLC26A3, TEX30, CST7, TACSTD2, PODXL, CASP2,
PRSS3, CST6, KRT20, POSTN, KRT7, KCTD5, KRT19, TPSAB1, CTNNAL1, NTRK2, AMACR, ZDHHC11, DPP4, TEX10, CEMIP, UBE3C, EGR2, EMP1, NAT1, PLBD1, SDHAF3, OTULINL, DHCR24, YBX3, ARHGDIB,
TRIO, CAMK2N1, LGALS3, TMEM158, FGFR1, SLC39A8, FAM3C, LCN2, REG1A, NKG7, SLC5A6, TGFA, PTPRO, PPARG, H1-2, S100A8, DHRS2, MYB, ACSL5, DAB2, CTNND1, PHLDA2, CTSC, MNDA, CXCL8,
TTC38, TMC5, EREG, PLAAT3, GATA6, ADIRF, FCER2, ASNS, CCL18, MBL2, CXCL14, AZGP1, COG5, TUBB6, PDZK1IP1, CORO1C, ENC1, FAR2, EFNB2, NVL, ODC1, DOHH, PTGER4, CYB5A, NPRL2,
ATP13A3, BBOX1, PERP, VAMP8, RELB, CALML5, CXCL3, LIF, PDLIM1, EPB41L4B, YTHDF1, TSPAN12, RPS6KA2, PLAT, SPAG1, EMX2, MEX3D, CLDN4, ABHD17A, CRY1, MYC, APMAP, LPAR1, TCEAL9, CA12,
S100A4, AMDHD2, SEC14L2, PIP, RNF125, HPGD, MYRF, AGR2, TFF1, RPL14, SCNN1A, CCNB2, IL2RG, PDGFA, LCP1, LILRA4, FSD1, CAPG, SCAND1, PGC, CCNB1IP1, CLTB, GALNT6, TPPP, DNMBP,
MYL1, CSTA, TFF3, DSP, TRIAP1, SCEL, EFEMP1, DAPK3, FBP1, SH3YL1, PI3, SSR3, RAMP1, SLC27A2, CNTN1, CCN3, BCL2L1, BUD31, PVR, RPL10, SLC38A2, CD320, EPHA2, KLF4, OLFM4,
ADORA2B, SPINK2, MT3, DNAJB9, MATK, SLC16A6, SPATS2L, CGRRF1, ITGB4, RFTN1, GP1BB, BPGM, NPIPB3, RNF167, WT1, SNAI2, HOXB6, RPL35, PPP4R3A, ZNF205, CDK7, ACE2, DDAH1, DOP1B, PGGHG,
TIMM44, SEMA3B, CKS2, FCER1A, CTSW, SDC4, REG3A, SGPP1, KLK6, NAMPT, ANGPTL4, CPA3, MALL, BUD23, IRF4, GPRC5A, CCND2, PKP2, UCHL3, CLIC4, ZDHHC6, CRCT1, POLE3, BZW1, HRAS,
GLRX5, YRDC, JCHAIN, CD7, RPL36, H2BC5, COXFA4L2, HBB, REG1B, LPCAT1, E2F2, H2AC8, PLA2G7, NIP7, DEGS1, NOL3, HMGB3, SFTPB, RETREG1, IL20RA, CD3D, CNIH3, CLDN8, RINT1

Decreased expression (246):
RFX5, AKR1B10, SERPINF1, CRABP1, PRAME, PEG3, TNNT1, CPE, BST2, PBX1, CP, AKR1C2, SELENBP1, PNMA8A, LGALS3BP, NME4, HSPB1, ACKR3, FGG, RTN2, ADGRG2, CXCL10, CFH, IGF2BP3, PRKAR2B,
SPP1, ROBO1, TSPAN7, AKR1C1, FADS1, ATP2B4, GRB7, ANP32E, PDE4B, KYNU, IGSF3, SYNM, DLK1, BAG3, OLFML3, KIF14, CSGALNACT1, UCHL1, MPDZ, ARG2, NINJ1, MX2, LAMB1, MX1, IARS2,
NEFH, IFI44L, CXCL9, EPHX1, CHN1, BTG2, FGA, MYL9, OLFM1, ENAH, PIR, PCOLCE, GBP2, TSPYL5, CYB561, ITGA5, RAB13, SUSD4, ZNF281, NDUFS2, IDO1, SFRP1, LEF1, CIAPIN1, CFI,
SELL, C7, FGB, PPP1R1A, CES1, ELK3, DDR2, PTBP2, MSRB2, SNX10, GPRASP1, C1S, HACD3, SALL2, WWTR1, SIK1, CCL15, NID1, IFIT1, HTRA1, CBR3, SMARCA1, STOM, NUCKS1, ORM1,
SPARC, APOH, CILP, CSRP1, ARNT2, MAGEA3, PFN2, MGP, VAMP1, USP11, BBS1, CHST15, HEATR1, IGF1, UCP2, RARRES2, THY1, PRRC2C, FXR1, MPPED2, ELF1, FTH1, GYG2, DAP3, ARMCX2,
PLOD2, TOMM20, DMAC2L, PLXNC1, TPBG, BEX1, GAS1, KCNK1, NAV2, ACTC1, SLC6A15, PCP4, BSCL2, GRB14, TSNAX, LMO2, XPNPEP1, CCNG1, THEMIS2, COL5A2, ANXA6, EIF1AY, MOCOS, PDE8B, DPYSL3,
CEP350, OPHN1, APOL1, SMAD2, IRS2, NRCAM, FOXO1, CTSK, RAB29, CADM1, NDN, CHSY1, SH3BGRL, TPR, MIR22HG, CHD3, MTF2, STAT6, ARHGEF6, FRZB, NLGN4X, AKR1C3, PLK1, SCCPDH, ASPM,
PSAP, HAL, RAPSN, ZNF672, MME, ADGRL2, KCNK3, KIFAP3, KLHL9, PIGP, DOK5, PLEKHB1, TNFAIP2, SGCD, IFI16, ALDH1A1, TENM3, ALX1, VCL, ISLR, SLC24A3, IGFBP1, CPT1A, PTGIS, HIPK1,
ADAR, MBOAT7, HLA-DOB, PCDH7, INAVA, DHX40, COL11A1, CCL19, COL10A1, AHNAK2, DBN1, SCPEP1, CD93, CPB2, GNPAT, DNAJB6, SGCE, FUBP1, MAGED2, MAOB, GPX2, FXYD3, ATP1A1, IDH2, CLC,
PLTP, LGALS8, IVNS1ABP, GPR137B, ISL1, PSMD4, PEG10, SERPINA7, LOXL2, CREG1, CTSZ, SREBF1, PSMB4, CD40, ALB, CEP15, STUM, TMEM35A, RO60, PFKM, LAGE3
